Organism: Homo sapiens
Source: Enrichr library LINCS L1000 Chem Pert
Set type: genes differentially expressed after treatment with a drug or compound
Resource: https://clue.io/

Up-regulated or higher (34):
- BBIP1 (BBSome interacting protein 1)
- CCND2 (cyclin D2)
- NEU2 (neuraminidase 2)
- MT1G (metallothionein 1G)
- CEP97 (centrosomal protein 97)
- MEIS3P1 (Meis homeobox 3 pseudogene 1)
- IDUA (alpha-L-iduronidase)
- ABI2 (abl interactor 2)
- ATAD2 (ATPase family AAA domain containing 2)
- IL27RA (interleukin 27 receptor subunit alpha)
- SNCA (synuclein alpha)
- PROM1 (prominin 1)
- LHFPL6 (LHFPL tetraspan subfamily member 6)
- NPAS1 (neuronal PAS domain protein 1)
- CYP2W1 (cytochrome P450 family 2 subfamily W member 1)
- CDHR1 (cadherin related family member 1)
- GABPB1 (GA binding protein transcription factor subunit beta 1)
- ERLIN1 (ER lipid raft associated 1)
- APOOL (apolipoprotein O like)
- NRG1 (neuregulin 1)
- NCR3 (natural cytotoxicity triggering receptor 3)
- PRB1 (proline rich protein BstNI subfamily 1)
- INSRR (insulin receptor related receptor)
- C2CD5 (C2 calcium dependent domain containing 5)
- RTN3 (reticulon 3)
- NPDC1 (neural proliferation, differentiation and control 1)
- COPS8 (COP9 signalosome subunit 8)
- ASRGL1 (asparaginase and isoaspartyl peptidase 1)
- TRIM13 (tripartite motif containing 13)
- MTMR7 (myotubularin related protein 7)
- DICER1 (dicer 1, ribonuclease III)
- OXA1L (OXA1L mitochondrial inner membrane insertase)
- NBR1 (NBR1 autophagy cargo receptor)
- CASKIN2 (CASK interacting protein 2)

Down-regulated or lower (26):
- ABCA5 (ATP binding cassette subfamily A member 5)
- API5 (apoptosis inhibitor 5)
- ARHGAP28 (Rho GTPase activating protein 28)
- ARID5B (AT-rich interaction domain 5B)
- ASIC2 (acid sensing ion channel subunit 2)
- ATXN7L1 (ataxin 7 like 1)
- BCAT1 (branched chain amino acid transaminase 1)
- CCDC33 (coiled-coil domain containing 33)
- CCDC40 (coiled-coil domain 40 molecular ruler complex subunit)
- CLDN7 (claudin 7)
- CLINT1 (clathrin interactor 1)
- COBLL1 (cordon-bleu WH2 repeat protein like 1)
- COLGALT2 (collagen beta(1-O)galactosyltransferase 2)
- CPS1-IT1 (CPS1 intronic transcript 1)
- CROCCP3 (CROCC pseudogene 3)
- CTRB2 (chymotrypsinogen B2)
- DCAF6 (DDB1 and CUL4 associated factor 6)
- DICER1 (dicer 1, ribonuclease III)
- DPP6 (dipeptidyl peptidase like 6)
- EIF2B3 (eukaryotic translation initiation factor 2B subunit gamma)
- EPHA3 (EPH receptor A3)
- FBN1 (fibrillin 1)
- HTR3A (5-hydroxytryptamine receptor 3A)
- LPGAT1 (lysophosphatidylglycerol acyltransferase 1)
- PTPRK (protein tyrosine phosphatase receptor type K)
- TNFRSF21 (TNF receptor superfamily member 21)

Gene list: CPC014 PC3 6H-s1019-10.0
